Organism: Homo sapiens
Source: Harmonizome dataset CMAP Signatures of Differentially Expressed Genes for Small Molecules
Set type: small molecule perturbation
Association: gene-small molecule associations by differential expression of gene following small molecule perturbation
Measurement: gene expression by microarray

Increased expression (99):
ACTA1, ACTR8, APLP1, ARRB1, ASIC1, B3GALT4, BCL11B, CCDC93, CD44, CDHR2, CDKAL1, CDON, CENPT, CLMN, COL8A1, CPED1, DDR1-DT, DGKA, DNAJC4, DOC2A, DPYSL4, DSPP, EFNB3, EGR3, EHD1,
EPHB3, EXT1, FHL1, FILIP1L, FUT6, FZD7, GABRR2, GASK1B, GLYR1, GNG7, IGFBP5, INPP4A, KIF13B, KLF6, KMT5A, KRIT1, LMNB1, MAP4, MAST2, MBD1, MCOLN1, MET, MTCL2, MYO9B, NAV2,
NF2, NPY1R, NR4A1, NYNRIN, OGFOD3, ORAI2, ORC5, PAQR6, PATZ1, PDZK1, PER1, PIP5K1C, PKNOX1, PLSCR3, PPP3R1, PRPF18, PRR5, PTGS1, PTPN11, PTPN21, PTPRE, RANBP1, RPS14, SGSM2, SH3BP2,
SIX2, SLC1A4, SLC25A37, SLC7A8, SLC8B1, ST3GAL4, SUGP1, SYT12, TAF1, TAPBP, TAX1BP1, TFAP4, TGM2, THRA, TNFAIP1, TPP1, XK, ZC3H7B, ZFHX4, ZFP36L2, ZNF16, ZNF528, ZNF783, ZNF821

Decreased expression (100):
ACTR3B ALPK1 ANKRD36 ARHGAP10 ARHGDIB ATAD5 B4GALNT1 BATF BBS1 BTF3P12 C14orf132 CHAF1B CHML CLCN5 CYP2R1 DEAF1 DFFB DHDDS DRC8 DYNC2I1 ERMAP FAM111A FAM114A2 FBXL6 FBXO31
FGGY FLCN FOSL1 FRS2 FURIN FUT1 GABPA GRTP1 HCFC2 HMBOX1 HMOX1 ID1 IFNGR2 IFT140 IMPDH1 IRF2 ITPRID2 JMJD4 KDM8 KLF2 LAMA5 LHFPL2 LIG4 LOC100272216 LRRC37A2
LY6D MAP9 MAPK12 MBTD1 METTL2B MFAP2 OSMR PACSIN3 PCDHA5 PLEKHA6 PLEKHB1 POLL PRPH RIPK4 RNF123 ROM1 SARS2 SBNO2 SCMH1 SCN1B SH2D4A SLC46A3 SLC68A1 SNAPC2 SPSB1
STAG3L4 STX5 TEP1 THNSL1 TOP6BL TPCN1 TRAIP TRIM66 TUBG2 USP20 VAV1 VEGFC VGF WDCP WDR33 WDR4 WDR91 XYLT2 ZBED1 ZC3H12A ZNF134 ZNF141 ZNF432 ZNF665 ZNF767P

Gene list: estradiol-7000
